Gene set: propranolol-6759
Species: Homo sapiens
Database: Harmonizome dataset CMAP Signatures of Differentially Expressed Genes for Small Molecules
Set type: small molecule perturbation
Association: gene-small molecule associations by differential expression of gene following small molecule perturbation
Measurement: gene expression by microarray

Increased expression (99):
TTLL1, CD58, DCHS2, CNPY4, DCLK2, PPP1R2C, TK2, NRG1, CLCN7, DBNDD1, SFRP4, ADCY6, GHRHR, BTN3A1, DBF4B, OAS1, EDA, PGK2, ITPR3, KIAA0087, RARA, REEP2, CYTH3, ARHGAP33, KIF25,
IL37, IGFALS, SPACA9, GFI1, MST1, FUT6, CCL2, SRGAP3, IFT70A, RBBP9, PTGDS, DCX, NOL10, ING4, JPH3, CT55, RUNX1, RASSF4, CDC14A, GOLGA8A, TMEM231, H4C4, FUT3, PCDH11Y, CHRNA9,
CHRNA10, TAPT1, TFEC, FBXO21, BAZ2A, PCSK6, HAP1, NOP14-AS1, E2F4, GSN-AS1, PLA2G6, MTCL2, ESR1, PDE4A, PATZ1, CFAP410, DDX11, FBXO22, EYA4, PACRG, SH3BP2, GPR35, ST8SIA3, RUNDC3B, SLCO1A2,
S100A13, CELA2B, GNAQ, TRO, ZNF783, AKR1C4, TUBA3C, RASAL2, NIPAL2, SLA, PCDHGA11, SIRAL2, P2RX7, PRUNE2, SERPINI2, BMP10, TFEB, PCDHGA3, GP6, SLC17A9, PEX5L, CATR1, CHRNE, CEP68

Decreased expression (98):
ACADSB, AGPAT4, APOC4, ARMCX4, BRIP1, C9orf40, CA5BP1, CAMKMT, CARTPT, CATSPERZ, CBL, CCDC85C, CLCA1, CNN1, CRMP1, CSF1R, DLK2, DNM3, DTX2, EGR2, EIF2AK2, FAABTP, FBRS, FKBP5, FLT4,
FRMD8, FRMPD1, FRS3, GATA4, GRB7, GREB1L, GRM4, GTF2A1, H2AC15, H2BC15, H3C3, HESX1, HOXA4, IBA57, ICOS, IL36RN, IL6, INPPL1, IPO8, KPNA5, KRT20, KRT34, LIFR, LIME1, LINS1,
LMCD1, LRRC37A4P, MAP3K7CL, MFHAS1, MOCS3, MYLIP, NEUROD1, NKX3-2, NUDT13, OBSCN, OCA2, P2RY6, PACS1, PADI1, PARPBP, PDIA3, PMCH, PRAMEF10, PRSS12, PTPRS, QSER1, RAG2, RAPGEFL1, RPGRIP1L, SLC16A6,
SLC22A1, SMPD2, SNTG1, SP1, SPATA1, SPRYD7, TAB1, TBC1D22B, TBXAS1, THBS3, TIMM50, TMC7, UGT8, VGF, VPS50, WNT10B, YOD1, YY2, ZNF137P, ZNF253, ZNF471, ZW10, ZXDB
